Set: trichostatin A-2375
Species: Homo sapiens
Database: Harmonizome dataset CMAP Signatures of Differentially Expressed Genes for Small Molecules
Set type: small molecule perturbation
Association: gene-small molecule associations by differential expression of gene following small molecule perturbation
Measurement: gene expression by microarray

Increased expression (100):
- CX3CR1 (C-X3-C motif chemokine receptor 1)
- ATP1B1 (ATPase Na+/K+ transporting subunit beta 1)
- UBB (ubiquitin B)
- MEF2C (myocyte enhancer factor 2C)
- VWA5A (von Willebrand factor A domain containing 5A)
- ZCCHC24 (zinc finger CCHC-type containing 24)
- DST (dystonin)
- CD5 (CD5 molecule)
- NR4A1 (nuclear receptor subfamily 4 group A member 1)
- GCNT4 (glucosaminyl (N-acetyl) transferase 4)
- SPINK2 (serine peptidase inhibitor Kazal type 2)
- MNX1 (motor neuron and pancreas homeobox 1)
- ST3GAL5 (ST3 beta-galactoside alpha-2,3-sialyltransferase 5)
- NRGN (neurogranin)
- TPBG (trophoblast glycoprotein)
- DZIP3 (DAZ interacting zinc finger protein 3)
- GSDME (gasdermin E)
- STXBP1 (syntaxin binding protein 1)
- CCDC28B (coiled-coil domain containing 28B)
- LINC00652 (long independently transcribed non-coding RNA 652)
- FAT2 (FAT atypical cadherin 2)
- CDKN1C (cyclin dependent kinase inhibitor 1C)
- EXPH5 (exophilin 5)
- CD59 (CD59 molecule (CD59 blood group))
- MYBL1 (MYB proto-oncogene like 1)
- ETV1 (ETS variant transcription factor 1)
- PIK3C2B (phosphatidylinositol-4-phosphate 3-kinase catalytic subunit type 2 beta)
- EFNA3 (ephrin A3)
- HNF1B (HNF1 homeobox B)
- SHFL (shiftless antiviral inhibitor of ribosomal frameshifting)
- EPAS1 (endothelial PAS domain protein 1)
- EFNB2 (ephrin B2)
- NTS (neurotensin)
- MARCKS (myristoylated alanine rich protein kinase C substrate)
- TCEA2 (transcription elongation factor A2)
- SLC10A1 (solute carrier family 10 member 1)
- AMIGO2 (adhesion molecule with Ig like domain 2)
- TULP3 (TUB like protein 3)
- JAM2 (junctional adhesion molecule 2)
- PDE4DIP (phosphodiesterase 4D interacting protein)
- SNX13 (sorting nexin 13)
- TRH (thyrotropin releasing hormone)
- DUSP4 (dual specificity phosphatase 4)
- GCH1 (GTP cyclohydrolase 1)
- WIPI1 (WD repeat domain, phosphoinositide interacting 1)
- RIMS3 (regulating synaptic membrane exocytosis 3)
- GAS6 (growth arrest specific 6)
- TUFT1 (tuftelin 1)
- RRAS (RAS related)
- APBB2 (amyloid beta precursor protein binding family B member 2)
- TSPAN13 (tetraspanin 13)
- FOXO1 (forkhead box O1)
- ERG (ETS transcription factor ERG)
- TNFRSF14 (TNF receptor superfamily member 14)
- ENO2 (enolase 2)
- ACOX2 (acyl-CoA oxidase 2)
- KIF5C (kinesin family member 5C)
- NCAM1 (neural cell adhesion molecule 1)
- GABRA5 (gamma-aminobutyric acid type A receptor subunit alpha5)
- CCKAR (cholecystokinin A receptor)
- ZNF219 (zinc finger protein 219)
- PLXDC1 (plexin domain containing 1)
- SCML1 (Scm polycomb group protein like 1)
- CD24 (CD24 molecule)
- TRIM62 (tripartite motif containing 62)
- GBP2 (guanylate binding protein 2)
- TNFRSF12A (TNF receptor superfamily member 12A)
- ADGRL1 (adhesion G protein-coupled receptor L1)
- PCNX2 (pecanex 2)
- CYRIA (CYFIP related Rac1 interactor A)
- DNAJC6 (DnaJ heat shock protein family (Hsp40) member C6)
- ABCG1 (ATP binding cassette subfamily G member 1)
- SLC2A6 (solute carrier family 2 member 6)
- MTSS1 (MTSS I-BAR domain containing 1)
- TREM1 (triggering receptor expressed on myeloid cells 1)
- CKB (creatine kinase B)
- CAMSAP2 (calmodulin regulated spectrin associated protein family member 2)
- THAP10 (THAP domain containing 10)
- PRKCQ (protein kinase C theta)
- ADD3 (adducin 3)
- TUBB2A (tubulin beta 2A class IIa)
- RGL1 (ral guanine nucleotide dissociation stimulator like 1)
- MMP19 (matrix metallopeptidase 19)
- POU4F1 (POU class 4 homeobox 1)
- SNED1 (sushi, nidogen and EGF like domains 1)
- PPP1R16B (protein phosphatase 1 regulatory subunit 16B)
- PCGF2 (polycomb group ring finger 2)
- SNTB2 (syntrophin beta 2)
- TPMT (thiopurine S-methyltransferase)
- ECI2 (enoyl-CoA delta isomerase 2)
- MPZL1 (myelin protein zero like 1)
- DHRS9 (dehydrogenase/reductase 9)
- DIPK1A (divergent protein kinase domain 1A)
- RASAL1 (RAS protein activator like 1)
- SERPINI1 (serpin family I member 1)
- PFN2 (profilin 2)
- TP63 (tumor protein p63)
- PIP (prolactin induced protein)
- EGFR (epidermal growth factor receptor)
- PLCD1 (phospholipase C delta 1)

Decreased expression (100):
ACTR8 ADI1 ANKRD55 ANP32A-IT1 ARHGAP45 ATAD2B AVEN BPI C11orf68 CAPN5 CBL CBX4 CD14 CD244 CDIP1 CISH CPNE7 CPTP CYP20A1 DGAT1 EEF2KMT EMILIN2 ERLIN1 FGR FXN
GSTCD GTF2I HAMP HP1BP3 IFITM3 IRF8 ISOC2 ITGAL ITPKB JUNB KCNN2 KLF11 LANCL2 LILRB4 LRFN4 LTBP2 MCRS1 MEPCE METTL8 MICAL3 MON1B MRTO4 MTA2 MTHFSD MXD3
NBEAL2 NIP7 NMI NTSR1 NUDT15 ODF2 OR7E47P PMCH PMF1 POM121 POMZP3 PTGES2 PTPRCAP PUS7 RAC3 REXO4 RFNG RGS19 RIPK1 RNH1 RPP40 RPS6KA4 SCO2 SIGIRR SIL1
SLC39A4 SLC43A1 SMYD5 SREK1 TASL TCTA TERT TFB2M TIMM50 TLN1 TRIB3 TRPV1 TUBA3C TWNK UBE2NL WDR18 YIPF1 ZNF134 ZNF222 ZNF322P1 ZNF493 ZNF692 ZNF696 ZNF747 ZNF804A
